Organism: Homo sapiens
Source: DSigDB
Evidence: expression signature from Connectivity Map microarrays

Down in MCF7 cells (32):
- MPPED2 (metallophosphoesterase domain containing 2)
- HLA-DRB4 (major histocompatibility complex, class II, DR beta 4)
- PRR3 (proline rich 3)
- CYP1B1 (cytochrome P450 family 1 subfamily B member 1)
- VAV3 (vav guanine nucleotide exchange factor 3)
- NR2F2 (nuclear receptor subfamily 2 group F member 2)
- LINC00115 (long independently transcribed non-coding RNA 115)
- BRINP3 (BMP/retinoic acid inducible neural specific 3)
- ALDH1A3 (aldehyde dehydrogenase 1 family member A3)
- DLEU1 (deleted in lymphocytic leukemia 1)
- DLX2 (distal-less homeobox 2)
- HLA-DRB3 (major histocompatibility complex, class II, DR beta 3)
- BCL11B (BCL11 transcription factor B)
- SULF1 (sulfatase 1)
- EPHA4 (EPH receptor A4)
- SYTL2 (synaptotagmin like 2)
- CXCL12 (C-X-C motif chemokine ligand 12)
- PRR15L (proline rich 15 like)
- TXNIP (thioredoxin interacting protein)
- HLA-DRB5 (major histocompatibility complex, class II, DR beta 5)
- GABPB1-IT1 (GABPB1 intronic transcript)
- MYB (MYB proto-oncogene, transcription factor)
- TACC1 (transforming acidic coiled-coil containing protein 1)
- DLC1 (DLC1 Rho GTPase activating protein)
- RGS16 (regulator of G protein signaling 16)
- GHR (growth hormone receptor)
- HLA-DRB1 (major histocompatibility complex, class II, DR beta 1)
- PKP2 (plakophilin 2)
- ADD3 (adducin 3)
- PIK3R1 (phosphoinositide-3-kinase regulatory subunit 1)
- SLC6A14 (solute carrier family 6 member 14)
- FUT9 (fucosyltransferase 9)

Up in MCF7 cells (76):
- ABHD4 (abhydrolase domain containing 4, N-acyl phospholipase B)
- GCLC (glutamate-cysteine ligase catalytic subunit)
- DUSP5 (dual specificity phosphatase 5)
- HMOX1 (heme oxygenase 1)
- HSPH1 (heat shock protein family H (Hsp110) member 1)
- HSPA1A (heat shock protein family A (Hsp70) member 1A)
- LYST (lysosomal trafficking regulator)
- VEGFA (vascular endothelial growth factor A)
- HSPA4L (heat shock protein family A (Hsp70) member 4 like)
- SYNM (synemin)
- SQSTM1 (sequestosome 1)
- HMGCS1 (3-hydroxy-3-methylglutaryl-CoA synthase 1)
- DDIT3 (DNA damage inducible transcript 3)
- GABPB1 (GA binding protein transcription factor subunit beta 1)
- OSGIN1 (oxidative stress induced growth inhibitor 1)
- HSPA6 (heat shock protein family A (Hsp70) member 6)
- MIR22HG (MIR22 host gene)
- ATF3 (activating transcription factor 3)
- HSPA1B (heat shock protein family A (Hsp70) member 1B)
- ME1 (malic enzyme 1)
- NDRG1 (N-myc downstream regulated 1)
- MAP1B (microtubule associated protein 1B)
- SLC1A4 (solute carrier family 1 member 4)
- ABCC3 (ATP binding cassette subfamily C member 3)
- LPIN1 (lipin 1)
- SCHIP1 (schwannomin interacting protein 1)
- VLDLR (very low density lipoprotein receptor)
- ETS2 (ETS proto-oncogene 2, transcription factor)
- EPHA2 (EPH receptor A2)
- ASNS (asparagine synthetase (glutamine-hydrolyzing))
- FOSL1 (FOS like 1, AP-1 transcription factor subunit)
- GDF15 (growth differentiation factor 15)
- NUPR1 (nuclear protein 1, transcriptional regulator)
- MAFG (MAF bZIP transcription factor G)
- SAT1 (spermidine/spermine N1-acetyltransferase 1)
- UNKL (unk like zinc finger)
- DUSP4 (dual specificity phosphatase 4)
- DNAJB4 (DnaJ heat shock protein family (Hsp40) member B4)
- AKR1C1 (aldo-keto reductase family 1 member C1)
- CSRP2 (cysteine and glycine rich protein 2)
- PMAIP1 (phorbol-12-myristate-13-acetate-induced protein 1)
- SLC7A11 (solute carrier family 7 member 11)
- GEM (GTP binding protein overexpressed in skeletal muscle)
- TRIB3 (tribbles pseudokinase 3)
- CD55 (CD55 molecule (Cromer blood group))
- B4GALNT1 (beta-1,4-N-acetyl-galactosaminyltransferase 1)
- KLF6 (KLF transcription factor 6)
- RIT1 (Ras like without CAAX 1)
- CHAC1 (ChaC glutathione specific gamma-glutamylcyclotransferase 1)
- GRB10 (growth factor receptor bound protein 10)
- MAFF (MAF bZIP transcription factor F)
- CREM (cAMP responsive element modulator)
- GABARAPL1 (GABA type A receptor associated protein like 1)
- ABHD3 (abhydrolase domain containing 3, phospholipase)
- AKR1C2 (aldo-keto reductase family 1 member C2)
- ETV5 (ETS variant transcription factor 5)
- IL6R (interleukin 6 receptor)
- IQCJ-SCHIP1 (IQCJ-SCHIP1 readthrough)
- PIK3CD (phosphatidylinositol-4,5-bisphosphate 3-kinase catalytic subunit delta)
- DNAJB1 (DnaJ heat shock protein family (Hsp40) member B1)
- AKR1C3 (aldo-keto reductase family 1 member C3)
- GABARAPL3 (GABA type A receptor associated protein like 3 (pseudogene))
- DNAJB6 (DnaJ heat shock protein family (Hsp40) member B6)
- PHLDA1 (pleckstrin homology like domain family A member 1)
- P4HA2 (prolyl 4-hydroxylase subunit alpha 2)
- DUSP1 (dual specificity phosphatase 1)
- TXNRD1 (thioredoxin reductase 1)
- SIK1 (salt inducible kinase 1)
- ULBP2 (UL16 binding protein 2)
- GCLM (glutamate-cysteine ligase modifier subunit)
- BANP (BTG3 associated nuclear protein)
- MIR22 (microRNA 22)
- TES (testin LIM domain protein)
- KRT16 (keratin 16)
- TRIM16 (tripartite motif containing 16)
- GADD45A (growth arrest and DNA damage inducible alpha)

Down in PC3 cells (29):
- CCNA1 (cyclin A1)
- CXCL1 (C-X-C motif chemokine ligand 1)
- CXCL6 (C-X-C motif chemokine ligand 6)
- CYP1B1 (cytochrome P450 family 1 subfamily B member 1)
- E2F8 (E2F transcription factor 8)
- F2RL1 (F2R like trypsin receptor 1)
- FZD4 (frizzled class receptor 4)
- GRAMD1B (GRAM domain containing 1B)
- H1-0 (H1.0 linker histone)
- HELLS (helicase, lymphoid specific)
- HES1 (hes family bHLH transcription factor 1)
- IL1B (interleukin 1 beta)
- MAP2K6 (mitogen-activated protein kinase kinase 6)
- MAP3K14 (mitogen-activated protein kinase kinase kinase 14)
- MRTFB (myocardin related transcription factor B)
- NNMT (nicotinamide N-methyltransferase)
- NPAS2 (neuronal PAS domain protein 2)
- NPY1R (neuropeptide Y receptor Y1)
- NREP (neuronal regeneration related protein)
- OTULINL (OTU deubiquitinase with linear linkage specificity like)
- PLAU (plasminogen activator, urokinase)
- PLPP3 (phospholipid phosphatase 3)
- PPARG (peroxisome proliferator activated receptor gamma)
- PTX3 (pentraxin 3)
- SMAD3 (SMAD family member 3)
- STC1 (stanniocalcin 1)
- TBC1D8 (TBC1 domain family member 8)
- THBS1 (thrombospondin 1)
- TXNIP (thioredoxin interacting protein)

Up in PC3 cells (80):
- ABHD3 (abhydrolase domain containing 3, phospholipase)
- ABHD4 (abhydrolase domain containing 4, N-acyl phospholipase B)
- ADM (adrenomedullin)
- AKR1C1 (aldo-keto reductase family 1 member C1)
- AKR1C2 (aldo-keto reductase family 1 member C2)
- ARG2 (arginase 2)
- C3orf52 (chromosome 3 open reading frame 52)
- CHRNA5 (cholinergic receptor nicotinic alpha 5 subunit)
- CLU (clusterin)
- CRYAB (crystallin alpha B)
- CSGALNACT2 (chondroitin sulfate N-acetylgalactosaminyltransferase 2)
- CSRP2 (cysteine and glycine rich protein 2)
- CYP39A1 (cytochrome P450 family 39 subfamily A member 1)
- DDIT3 (DNA damage inducible transcript 3)
- DNAJA1 (DnaJ heat shock protein family (Hsp40) member A1)
- DNAJB1 (DnaJ heat shock protein family (Hsp40) member B1)
- DNAJB2 (DnaJ heat shock protein family (Hsp40) member B2)
- DNAJB4 (DnaJ heat shock protein family (Hsp40) member B4)
- DNAJB9 (DnaJ heat shock protein family (Hsp40) member B9)
- DNAJC3 (DnaJ heat shock protein family (Hsp40) member C3)
- DUSP1 (dual specificity phosphatase 1)
- EGR1 (early growth response 1)
- FGF5 (fibroblast growth factor 5)
- FKBP4 (FKBP prolyl isomerase 4)
- GABARAPL1 (GABA type A receptor associated protein like 1)
- GABARAPL3 (GABA type A receptor associated protein like 3 (pseudogene))
- GCLC (glutamate-cysteine ligase catalytic subunit)
- GCLM (glutamate-cysteine ligase modifier subunit)
- GLS (glutaminase)
- HERPUD1 (homocysteine inducible ER protein with ubiquitin like domain 1)
- HMGCS1 (3-hydroxy-3-methylglutaryl-CoA synthase 1)
- HMOX1 (heme oxygenase 1)
- HSD17B7 (hydroxysteroid 17-beta dehydrogenase 7)
- HSPA1A (heat shock protein family A (Hsp70) member 1A)
- HSPA1B (heat shock protein family A (Hsp70) member 1B)
- HSPA1L (heat shock protein family A (Hsp70) member 1 like)
- HSPA4L (heat shock protein family A (Hsp70) member 4 like)
- HSPA6 (heat shock protein family A (Hsp70) member 6)
- HSPB1 (heat shock protein family B (small) member 1)
- HSPB8 (heat shock protein family B (small) member 8)
- HSPH1 (heat shock protein family H (Hsp110) member 1)
- IL33R (interleukin 33 receptor)
- IL7R (interleukin 7 receptor)
- INSIG1 (insulin induced gene 1)
- KLF2 (KLF transcription factor 2)
- KLF6 (KLF transcription factor 6)
- KLF7 (KLF transcription factor 7)
- LDLR (low density lipoprotein receptor)
- MAFG (MAF bZIP transcription factor G)
- MATCAP2 (microtubule associated tyrosine carboxypeptidase 2)
- MICA (MHC class I polypeptide-related sequence A)
- MICB (MHC class I polypeptide-related sequence B)
- MIR22 (microRNA 22)
- MIR22HG (MIR22 host gene)
- MIR612 (microRNA 612)
- MUM1
- NAV3 (neuron navigator 3)
- NCF2 (neutrophil cytosolic factor 2)
- NEAT1 (nuclear paraspeckle assembly transcript 1)
- NKX3-1 (NK3 homeobox 1)
- OSBPL3 (oxysterol binding protein like 3)
- OSGIN1 (oxidative stress induced growth inhibitor 1)
- OXTR (oxytocin receptor)
- P4HA2 (prolyl 4-hydroxylase subunit alpha 2)
- PDGFA (platelet derived growth factor subunit A)
- PMAIP1 (phorbol-12-myristate-13-acetate-induced protein 1)
- RBM14 (RNA binding motif protein 14)
- RHOB (ras homolog family member B)
- RIT1 (Ras like without CAAX 1)
- SAMD4A (sterile alpha motif domain containing 4A)
- SAT1 (spermidine/spermine N1-acetyltransferase 1)
- SLC7A11 (solute carrier family 7 member 11)
- SPHK1 (sphingosine kinase 1)
- SQSTM1 (sequestosome 1)
- STYK1 (STY kinase 1)
- TRIM16 (tripartite motif containing 16)
- ULBP2 (UL16 binding protein 2)
- ZFP36 (ZFP36 zinc finger CCCH-type)
- ZNF804A (zinc finger protein 804A)
- ZSCAN31 (zinc finger and SCAN domain containing 31)

Compound: withaferin A
